Gene set: 4-Hydroxynonenal 5283344 human GSE2397 sample 3078
Species: Homo sapiens
Database: Enrichr library Drug Perturbations from GEO
Study: GSE2397
Set type: genes differentially expressed after treatment with a drug or compound
Resource: http://www.ncbi.nlm.nih.gov/geo/

Up-regulated or higher (244):
ABHD3, ABITRAM, ABRACL, ACADVL, ACOT9, ACSL3, ACTG1, ACVR1, ADM, AHSA1, ANLN, ANXA2, ANXA2P2, ARRDC3, ATAD2, ATP5F1A, ATP5MF, ATP6V1C1, BAG3, BCAP31, BST2, BZW1, CALD1, CBFB, CBR1,
CCN2, CCT3, CEBPB, CETN3, CHMP5, CIAO2A, CLCN3, CLN5, CORO1C, COX6C, COX7C, CPOX, CTSL, CWC15, DCAF6, DEK, DNAJB11, DPM1, DPP9, DTL, EEF1A1P9, EEF1B2, EIF2S3, EMC2, EPS8,
ERLIN1, FRG1, FTH1, FTH1P5, FTL, FUCA2, GAPDH, GCLM, GLA, GLIPR1, GLRX, GPX8, GSR, GTPBP3, HERPUD1, HK2, HMGB1, HMGB2, HMGN2, HMGN4, HMOX1, HNRNPA1P10, HOXA9, HOXC6, HSP90AA1,
HSP90AB1, HSPA1B, HSPA4L, HSPA5, HSPA8, HSPE1, HYOU1, IARS1, ID3, IER2, IFI16, INTS13, LAPTM4A, LOC100507455, LOC728825, LSM1, LSM7, MALAT1, MAP2K1, MAT2B, MGST1, MIF, MIR21, MIR22HG, MRPL18,
MRPS21, MRPS30, MT-CO1, MT-CO3, MT-ND3, MT-ND4, MTERF3, MTPN, NABP1, NCKAP1, NDFIP1, NDUFA1, NDUFS5, NEAT1, NEDD8, NFKBIZ, NHP2, NME1-NME2, NOP10, NORAD, NPTN, NQO1, NQO2, NUCLEOLIN, OAZ1,
OGA, OTUD6B, PARP4, PFDN1, PHB1, PHB2, PHYH, PLP2, PLS3, PMPCB, POLR2F, POLR2H, POMP, PPID, PPME1, PPP1R15A, PPT1, PRDX1, PRDX6, PREPL, PSMA1, PSMB7, PSMC6, PSMD2, RAB10,
RAB13, RAB8A, RACK1, RAD51AP1, RFC4, RNASEK, RPL10A, RPL11, RPL12, RPL13A, RPL14, RPL18AP3, RPL23A, RPL24, RPL27, RPL28, RPL3, RPL32, RPL35, RPL36AL, RPL41, RPL6, RPL7A, RPL9, RPLP1,
RPS13, RPS17, RPS18, RPS19, RPS2, RPS21, RPS25, RPS3A, RPS7, RPS8, RPSA, RSL24D1, RUSC2, SEC11A, SEC61G, SEM1, SFN, SFTA1P, SHLD2, SLBP, SLC16A14, SLC25A33, SLC25A5, SLC38A2, SLC3A2,
SLC44A2, SLC71A3P, SLC7A11, SNHG1, SNRPD2, SNRPD3, SNRPF, SNX3, SOD1, SRFBP1, SRP9, SRXN1, ST13, STAT3, STIP1, SUMO2, TALDO1, TCEAL9, TIMMDC1, TIPARP, TMEM126A, TMEM165, TMEM183BP, TMEM97, TOMM7,
TP53I3, TRAM1, TRIM16, TUBA1C, TVP23B, TXNRD1, UBC, UFD1, UQCR10, UQCRB, UQCRH, VBP1, VDAC3, VKORC1, VPS26A, WASHC5, WDR83OS, XPO1, ZNHIT1

Down-regulated or lower (356):
ABL1, ACOT13, ACTN1, ACTN4, ADORA2B, AGPAT1, AK1, AKT1, ALDH2, AP1S1, ARF5, ARHGDIA, ARL6IP1, ARL6IP4, ARPC1A, ARPC1B, ARPC2, ARPC5L, ATIC, ATP1B3, ATP5F1B, ATP5F1D, ATP5MC1, ATP5ME, ATP6V1G1,
BAK1, BCL2A1, BEX3, BOLA2B, C1orf122, C1orf52, C2CD2, CALR, CARM1, CCDC86, CCNA2, CCNB1, CCND1, CCNI, CCT7, CDC123, CDC26, CDC37, CDC42SE1, CDK2AP1, CHCHD1, CHCHD10, CHTF8, CIAO1, CNBP,
COLGALT1, COPG1, COPRS, COTL1, CPNE3, CSRP1, CTBP1, CTCF, CTSA, DANCR, DBNDD2, DDB1, DDX1, DDX21, DHX33, DKC1, DNAAF5, DNAJA1, DNAJB1, DUSP12, DUSP5, DYNLL1, EFHD2, EIF4A3, EIF4H,
EIF6, EMC10, ENO2, EPHA2, ERAL1, ETF1, F8A1, FABP5, FADD, FAM156B, FAM171A1, FAM216A, FASN, FBXL16, FHL2, FLNA, FOLR1, FOSL1, FXYD5, G0S2, GADD45A, GANAB, GAR1, GARS1, GNB2,
GNG5, GNPNAT1, GOT2, GPAA1, GPI, GPX1, GPX4, GRINA, H2AX, HDGF, HES4, HGH1, HIF1A, HJURP, HLA-B, HLA-C, HLA-F, HMGA1, HNRNPA0, HNRNPL, HNRNPUL1, IER3, IFITM2, IFNA13, ILF2,
IPO4, IRAK1, ISOC1, JAG2, JTB, KDELR2, KIAA1191, KIF5B, KLF10, KPNA4, KPNB1, KRT18, LGMN, LINC01504, LMNB1, LMNB2, LOC100505497, LOC100505584, LOC100507328, LPCAT1, LRRC47, LSM12, LYAR, MAP2K2, MAP2K3,
MARCKSL1, MAT2A, MELK, MEN1, MEPCE, MIMS2, MIR1244-3, MLF2, MMGT1, MNX1, MPST, MRPL3, MRPS2, MT-ND2, MT1F, MT1G, MT1H, MT1HL1, MT1M, MT1X, MT2A, MTA1, MYADM, MYD88, MYL6B,
NACA4P, NAE1, NBL1, NDC1, NDUFA13, NDUFA3, NFKB1, NIFK, NME1, NOLC1, NOP2, NPDC1, NPIPB5, NSMF, NUDT19, NUSAP1, PA2G4, PABPC3, PABPC4, PABPN1, PCBP1, PCNA, PDIA6, PDRG1, PEBP1,
PFN1, PIGS, PIGY, PITPNB, PKD1P1, PKN3, PLAUR, PLCXD1, PLD6, PLOD3, PNMA1, POGLUT3, POLE3, POLR2E, POLR2L, POM121C, POP7, PPAN, PPIF, PPP1R18, PPP1R8, PPP2R1A, PRC1, PRKCSH, PROCR,
PRPF19, PSMC1, PSME3, PTGES2, PTGES3, PTMA, PTMAP5, PTPRO, PUF60, PUM1, R3HDM4, RAD23B, RAN, RAP1B, RBM28, REXO4, RFNG, RHOA, RHOC, RHOF, RNASEH2A, RNPS1, RPF2, RPIA, RPL23,
RPL26L1, RPL34, RPL36, RPL38, RPL39, RPS11, RRM2, RRP1B, RRP9, RRS1, S100A11, S100A16, S100A6, SAC3D1, SACK1H, SELENOF, SELENOT, SERPINH1, SET, SETP4, SF3B4, SF3B5, SH2B3, SH3BGRL3, SIGMAR1,
SINHCAF, SLC1A5, SLC25A3, SLC25A32, SLC25A39, SLC35F2, SLC38A5, SLC52A2, SLIRP, SMAGP, SMTN, SNHG16, SNHG17, SNRNP40, SNRPA, SNRPB, SNRPG, SPHK1, SRA1, SRM, SRRM1, SRRM2, SRSF2, SRSF6, SSR3,
SSR4, ST6GALNAC4, STAU1, STUB1, STX17-AS1, SUCLA2, SYNGR2, TACC3, TBK1, TEX2, THAP12, THEM6, TIGAR, TKT, TMA7, TOMM22, TOMM34, TOP1, TPX2, TRA2B, TRIM28, TRMT10C, TRMT6, TSEN54, TTYH3,
TUBB, TUBB3, TUBB4B, TUBG1, TXNDC5, UAP1, UBE2C, UBE2M, UBE2Q2, UBE2S, UCHL3, UCP2, UFC1, UPP1, UQCRC1, UQCRQ, VASP, VPS37B, WDR43, WDR82, YBX3, YTHDF1, YTHDF2, YWHAB, YWHAE,
YWHAG, ZC3HC1, ZNF286B, ZNF580, ZNF593, ZYX
